Organism: Homo sapiens
Source: Enrichr library Drug Perturbations from GEO 2014
Set type: genes differentially expressed after treatment with a drug or compound
Resource: http://www.ncbi.nlm.nih.gov/geo/

Up-regulated or higher (175):
ABRAXAS1, ACTA2, ADAM15, ADAM9, ADAMTS8, AEN, AKR1C3, ALDOC, ANKZF1, ARHGEF39, ATF7, C5orf15, CA9, CARHSP1, CCNB2, CCNE1, CD79B, CD99L2, CDC42EP2, CDK2, CDKN1A, CDT1, CFAP276, CIDECP1, CLEC4M,
CLIC1, CMBL, COG4, COL7A1, COX16, CPT1C, CRNDE, CTNNB1, CXADR, CYB5A, CYFIP2, DAO, DBNDD1, DCAF8, DDB2, DDIT4, DPCD, DRD5, DSCC1, E2F2, ECSCR, ERAP1, ERCC1, ERO1A, EVI5L,
EXO1, EXTL2, FAM111A, FAM24B, FANCI, FOXK1, GDF15, GGH, GPER1, GPRIN2, GSTTP2, GUCD1, GUSBP2, H3-5, HLA-H, HMCES, HS6ST2-AS1, ID1, ID2, ID3, IFT52, IGFBP3, INKA2, KIF20A, KIF2C,
KLF10, LOC100652954, LOC730101, LXN, MARCHF6, MEG3, MFAP1, MGARP, MGME1, MIR134, MIR659, MPDU1, MTMR11, NBAS, NCAPG2, NDRG1, NEIL3, NOPCHAP1, NUDT1, NUSAP1, NUTM2A, OAZ2, PCDHB10, PFKFB3, PFKFB4,
PGAM4, PGM1, PGM5-AS1, PLCG1, PLOD1, PLOD2, PLXNB2, PMVK, PNRC2, PPP1R14A, PPP1R1B, PRDX4, PRIM1, PRR11, PTPRU, PTTG1, QKI, QSOX2, RAB6B, RALGDS, RANGAP1, RASSF7, RCC2, RDH5, RFC4,
RNA18S5, RNF19A, RPL39L, RRAS, RRM2, RRM2B, SDC1, SECTM1, SERTAD1, SESN1, SGF29, SH3BGR, SLAMF6, SMOC1, SNRNP40, SNX27, SPAG4, SPCS3, SPDL1, SPRYD3, STOM, STX5, SUGCT, SUMO2, SYTL2,
TAGLN, TGFA, TGM2, TIGAR, TM2D1, TMEFF2, TMEM267, TMEM45A, TMSB15B, TRIM22, TRIM35, TRIM68, TSC22D1, TTC17, TTC28-AS1, TXNIP, UBE2L6, UBE2T, UBXN1, WFDC3, YY1AP1, ZNF337, ZNF395, ZP1, ZSWIM4

Down-regulated or lower (203):
ADAMTS1, ADGRB1, AGL, AGTRAP, AHNAK, AIFM1, AK5, AMY1C, APBB1IP, APP, AQP9, ARHGDIA, ARPP19, ATP6V0B, ATP6V0C, ATP6V1H, B4GALT2, BAALC, BIVM, BLK, BRD4, BTF3, C2CD2, CACNA1A, CCBE1,
CCN3, CDC14B, CDH4, CEBPZ, CEND1, CHCHD10, CHIC2, CLCN7, CLPTM1, COL6A2, CORO1B, CPEB1, CSF3, CTNS, CXCL2, DAPK3, DHCR7, DIMT1, DKC1, DLGAP4, DUSP6, EEF2KMT, EEIG1, EMC6, EXOSC3,
EXOSC4, FAHD1, FANCA, FBXO32, FGF2, FLNA, FTH1, GCNT3, GFER, GNAI2, GPNMB, GPR135, GRINA, GYPC, H2AX, H2BC12, HCN2, HMGA2, HMOX1, HNRNPA3P1, HPCAL1, HS1BP3, HSPBP1, IGF2BP1, IGFBP1,
IL1B, IL36RN, INSIG1, INSYN2A, JOSD2, JUN, KIAA0319L, KRT10, KTI12, LAMP2, LIF, LOC340357, LOC407835, LOC440243, LSS, MAP1S, MAP3K11, MCRIP2, MED15, METRNL, METTL9, MGAM, MGAT4B, MICOS13, MIMS2,
MIR877, MIS18A, MRPL12, MRPS18B, MRPS30, MS4A6A, MTCP1, MYADM, MYO1C, NAGLU, NALF1, NBPF11, NCOR2, NDUFAB1, NELFB, NFKBIB, NOC4L, NPC1, NRG1, NUCKS1, NUP62, OGDH, PARVB, PDCD2, PEBP1,
PHLDA1, PLEC, PLEKHO1, PNLIPRP3, PPDPF, PPP1R14B, PPP1R15A, PREX1, PRR7, PTGS2, PWWP2B, RAD23A, RARRES1, RIOX2, RND3, RNPEPL1, RNY4, RPL10A, RPL13, RPS28, RPS4Y1, RPSA, RRAGD, RRP12, RRS1,
RSU1, RWDD2B, SELENOT, SGTA, SHC3, SIGMAR1, SIK1, SIRT2, SLC16A6, SLC25A24, SLC35E1, SLC38A6, SLC6A10P, SMC4, SNHG7, SPAG16, SPATC1L, SPHK1, SPOCD1, SPRY2, SRPK2, SSNA1, ST3GAL1, STAG2, STUB1,
SYCP2, SYNC, TATDN1, TBX2, TCF7, TFPI2, TM4SF19, TMEM223, TPM4, TPT1, TRAPPC5, TRIM47, TRIM9, TRUB2, TWF2, U2AF1, UAP1L1, USF2, VAT1, VTI1B, VTRNA2-1, WBP2, XCR1, YEATS4, YJU2,
YWHAE, ZNF580, ZYX

Gene list: temozolomide homo sapiens gpl10558 gse43452 chdir
Study: GSE43452
